Set: napelline-2522
Species: Homo sapiens
Database: Harmonizome dataset CMAP Signatures of Differentially Expressed Genes for Small Molecules
Set type: small molecule perturbation
Association: gene-small molecule associations by differential expression of gene following small molecule perturbation
Measurement: gene expression by microarray

Increased expression (98):
LOC100131510 ZBTB17 DDO PRAMEF11 L3MBTL1 BAZ2A ABCB6 GSTA1 SOCS3 KIF24 PRKCA EGFR MCF2 APPBP2 TSKU COL6A1 DNAJB5 NEUROD6 UGT2B17 ZNF518A DLC1 ALDH1L1 TRO COL10A1 LILRA2
SERPINB13 LHX2 DNAJC28 TBX5 PLXNC1 LMF1 JHY NMUR1 AFF2 ANXA9 PLXDC1 TAGLN3 KLK7 DGCR5 GSN-AS1 DSTYK PTGIR SRD5A2 APC DHRS7 HFE KLRF1 CRP DST IGHG1
NRL PROX1 COL4A1 ZER1 IL1RN ZXDB PRKCZ WNT2 TFAP2A PVR EPB41L4B CTNNA2 ELK3 ZNF337 NRXN1 NPR3 PIK3C2G NOS1 F12 WWTR1 TSBP1 SMR3B HROB EPYC ZNF205
GNAL CAPN5 SH2D3A CALD1 HTR1E CCDC181 GPR137 DAGLA TFR2 POU5F1P3 ARMCX4 PTTG2 PMEPA1 OSBP2 RARRES2 LYVE1 AGGF1 IFNW1 SYT1 GCNT4 PDLIM3 NCKAP1 NEU3

Decreased expression (100):
ABHD17B, ACVR1, ADGRE2, AGPAT3, AMD1, ANKFY1, ANXA3, AP4M1, ARF5, ARHGAP12, AUH, BAG2, BANP, BMAL2, C8orf33, CD38, CHML, COL4A2, CST3, DBR1, DDB2, DEF8, EEF2KMT, EML4, EOGT,
ETV6, F8, FASTKD5, GABPA, GMCL1, GMEB1, GPR27, GTF2I, GUSBP3, HDHD3, HIRA, HSPA1L, IFT56, ISG15, KAT2B, KATNBL1, KCNA3, KIF23, KLHL12, KLHL36, KPNA4, KPTN, LACTB2, LIME1, LIN7A,
LMNB1, LRRC42, MAP4K3, MCRS1, MED15, MOSPD3, NABP2, NMB, NNT, NUBPL, NUDT2, ORC2, OSGEPL1, PIGK, PIGT, PIR, PLEKHM2, PMCH, POLM, POLR3F, PRKRA, QTRT1, RARS1, RBM42, RFNG,
RIT1, RNPEPL1, RRN3, SFT2D2, SHTN1, SLC15A3, SND1-IT1, SNX15, SNX16, SOAT1, SPRYD7, TAF12, TAF4B, TBCCD1, TEC, TMEM115, TOLLIP, TPBG, TSPYL2, UGGT1, USP5, VPS54, ZKSCAN3, ZNF227, ZNF83
